# SA-1458610

Organism: Homo sapiens
Source: Enrichr library LINCS L1000 Chem Pert Consensus Sigs
Set type: genes differentially expressed after treatment with a drug or compound
Resource: https://maayanlab.cloud/sigcom-lincs/#/Download

Up-regulated or higher (246):
ABCA8, ABCD3, ABCG5, ACSL4, ADD3, ADH1B, ADH1C, ADIPOQ, AGTR1, AKR1B10, AKR1C1, AKR1C2, AKR1C3, ALDH1A3, ALDH3B2, ANPEP, AOC1, APOD, APOH, AQP3, AREG, ARG1, ARMCX1, ARMCX2, ASRGL1,
ATP1B3, ATP2B2, ATP6V1H, BTBD1, C4BPA, CA12, CALML3, CAVIN3, CBR3, CCL19, CCNB2, CCND1, CCP110, CD40, CDC45, CDHR1, CDKN1B, CES1, CFB, CHGA, CISD1, CLEC3B, CLGN, COG2, COL16A1,
CP, CPNE1, CPOX, CREB3L2, CRP, CSRP1, CTSK, CXCL14, CYB5R1, CYBA, CYBRD1, DEFB1, DEGS1, DKK1, DLX2, DMBT1, DNAI1, DNMT1, DSC1, DSG1, DSP, DYRK3, EFHC1, EIF4E2, EIF5B,
ELF5, ELN, EPS8, ESR1, F2R, F2RL1, FAM114A1, FAM171A1, FBXO11, FEZ1, FLG, FRZB, G0S2, GAD1, GALNT6, GAPDH, GEM, GNAS, GOLT1B, GPX3, GREM2, GYG1, HAS1, HIGD1A, HOXD1,
HOXD3, HP, HPRT1, HSPA1A, IDH3B, IFI6, IFIT1, IGFBP1, IL1R1, ISG15, ITGBL1, ITIH5, JCHAIN, KAT6B, KIF14, KIT, KLF10, KLHL21, KRT14, KRT23, KRT5, LAGE3, LAMC2, LDHB, LEPR,
LGALS3BP, LYPLA1, MAGED2, MAMLD1, MATN2, MCUR1, MEIS2, MFAP4, MFAP5, MICAL2, MINPP1, MLF1, MMP7, MSX1, MT1E, MT1F, MT1HL1, MUC16, MYH10, MYH11, NAV2, NCAPG, NINJ2, NME5, NMNAT2,
NPRL2, NPTX1, NPY, NQO1, NR4A2, NSD2, OAT, OLFM4, OXA1L, PAK1IP1, PALMD, PAMR1, PBLD, PCK1, PCLAF, PCOLCE2, PDCD4, PDGFRA, PDLIM4, PDPK1, PDZRN3, PENK, PHF20, PHYH, PLA2G15,
PLIN1, PLIN2, PLXNA1, POLR2B, PPOX, PRKAR2A, PRR7, PRRX2, PSMD2, PTGIS, PYROXD1, RAP2A, RBP4, RELN, RGS20, RNF167, RPIA, RTN1, S100A13, SCAND1, SCGB2A1, SCGB2A2, SCUBE2, SERPINA3, SFN,
SFRP1, SFTPB, SGK1, SLC16A5, SLC20A1, SLC26A2, SLC75A1, SLIT2, SNRPB, SOAT1, SORBS1, SOX17, SPA17, SPINK5, SST, STAT3, TACC3, TATDN2, TCEAL4, TCEAL9, TFPI2, TM4SF1, TPH1, TPPP3, TRIM24,
TRIM8, TUBA4A, TUBB4B, TULP3, TXNDC9, UBE2C, UCP2, UGDH, UGT2B17, UROD, USP22, VTCN1, VWA5A, WFDC2, XPNPEP1, ZBTB16, ZG16, ZIC1, ZMYND8, ZNF423, ZW10

Down-regulated or lower (248):
RAB25, SCAF11, ACKR3, AMIGO2, FABP7, PLA2G7, GATM, MET, RNASE6, EIF1AY, TGFBI, HOPX, PTGER4, SELENOT, HSPE1, ARPC3, PIK3CA, OPN3, PBX3, CHMP5, NPL, CAV2, HLA-DQA1, RNF128, EIF5,
TLR2, ZNF195, PLEK, ABHD17B, ATP6V1B2, MTMR11, NEK7, FYB1, LBH, PPP4R3A, MKNK1, PDE8B, ACTB, S100A12, DTX4, LY86, RHOB, ZNF91, TRIB2, FCGR2A, CDH3, GBP2, PTPN2, BHLHE41, S100A10,
REL, LCK, ALOX5AP, ANXA3, GLIPR1, PCGF2, CKB, IL32, RHOA, RALBP1, MTCL1, LYST, TLE4, SYNE2, ZMAT3, ABLIM1, ADA, CTSH, TLE5, RAD23A, RAB9A, INPP4A, SEL1L3, EZR, ZNF430,
SORD, RASSF2, LMO4, RHOH, NCF2, PTBP3, PSAP, NDRG1, IRS2, BAG1, SPTBN1, TMPRSS3, QRSL1, LAT2, HDHD5, PITX1, GNS, SMCO4, SLC16A1, ANOS1, TLR4, SNX10, APBB2, ZNF665, P3H2,
FSTL1, UBE2A, CTSB, COXFA4L2, MME, HHEX, LGMN, BLNK, RALB, AIDA, SELL, MCL1, TM2D1, FGF13, TRIM16, CORO1C, XAF1, MMP12, TPM4, SLC39A6, CLDND1, CXCL8, FOXN3, CD164, FBP1,
RPRD1A, TFF1, CHI3L2, KRT18, GADD45A, PLCB4, ENO2, PDZK1, FCER1G, GLUL, CD99, MS4A3, CSTA, GALNT7, CITED2, TMPRSS11E, RAB11FIP1, ICAM1, CALB1, HMGCS1, CANX, SLC1A3, CCN2, POLR2K, NUMB,
HSPB8, DMXL2, ESRP1, METRN, AIF1, KDM5D, EIF2S3, CHN1, CTSS, CASK, TSPAN6, SINHCAF, CXCL1, PPBP, PDE4B, COL10A1, GRB7, CPE, HLA-B, PPID, MSMO1, CDK14, LYZ, RPS4Y1, ASNS,
NCK2, IFNGR1, MS4A6A, SERPINB9, ADM, CEACAM5, MAP7, MEX3D, CALCRL, NPIPB3, NMD3, HOMER3, COTL1, MMP9, GPC1, RBMS1, SLC39A14, SLC6A8, GBP1, TNFSF4, DSE, TPD52, COLEC12, KRT7, CNN3,
IL7R, RND3, HBB, NEBL, CEACAM6, RUBCNL, BEX1, OGT, SLC7A11, KBTBD11, HERPUD1, BMP7, RNF130, HSPD1, PLAC8, THY1, LIMCH1, SKAP2, MNDA, CXCL9, GCH1, KRT19, S100P, FRY, BIK,
IRF8, SERPINB5, COL5A2, RCAN1, TICAM1, RNASE2, SLC2A1, EGLN3, DAZAP2, GPR37, COL11A1, ELANE, TYROBP, TPD52L1, CYBB, FCGR3B, PELI2, CCR1, GSAP, S100A8, MAGEA3, SRSF1, STX7
